Organism: Homo sapiens
Source: Enrichr library MCF7 Perturbations from GEO
Set type: genes differentially expressed in MCF7 cells after a perturbation
Resource: http://www.ncbi.nlm.nih.gov/geo/

Up-regulated or higher (295):
YWHAZ, CCND1, SLC19A2, CD24, DYNLL1, SEC23A, SLC38A2, ADIPOR1, UGDH, AUP1, ATP5MF, ZNG1F, SELENOT, SERPINA3, LASP1, PARD6B, UBA2, SLC12A2, WSB2, GDI2, LAPTM4A, HSBP1, MMADHC, BZW1, MT-CO3,
AZIN1, UQCR11, JTB, CMC2, ENOPH1, TUBA1C, GCSHP5, CDKN1B, GABARAPL2, GDF15, SNHG16, TOMM20, ATP6AP1, RPS8, SUMO4, RPS13, RPS5, ETFA, RPA3, PTTG1IP, PSMA6, RHOA, NDUFAB1, RPN1, PPT1,
UBE2A, SLC25A32, GPRC5A, DYNLT1, PSMA1, MSMO1, SGPP1, CERS2, HINT1, LAPTM4B, PAPSS2, ATP8B1, ARPC1B, ISOC1, RHEB, C19orf53, SSR4, DSTN, PRDX1, COX6A1, MRPS28, BAMBI, YRDC, S100P, ERH,
POLR2K, RPS27A, JPT1, SDCBP, EPCAM, RRAGA, RPL38, CD63, PGAM1, SNRPE, TMEM123, RNASEH2A, PSMA4, TPBG, DDX5, RPL26, RPS29, TNFRSF12A, ALDOA, PABPC3, TOMM6, MLPH, TXN, IER5, MT-ATP6,
RPS11, VAMP8, KLF10, B3GALNT1, BUB3, RRM2, MTHFD2, CMC1, RTN4, TUBB, LOC728825, EIF3CL, TAX1BP3, PPP1R15B, PTP4A1, UBE2S, PSMB5, XBP1, GOLPH3, USP32P2, ACTB, TFF1, SOD1, GTPBP4, PTP4A2,
LAMTOR5, MRPL33, RPS25, ACBD5, HSPE1, ENO1, COX7A2L, TRIM16, ANXA2, TGFBI, COX7A2, TMEM38B, RACGAP1, WDR82, SEC23B, MT-ND4, STRA13, HIF1A, TERF2IP, TPD52, YWHAQ, TBC1D9, SERINC5, AREG, PRSS23,
TRIP13, NAA50, KPNA2, STK39, TM9SF2, LPCAT1, DHRS2, PARK7, SUMO2, NUDT19, SERINC1, FIS1, MYO1B, ATP6V0E1, ATP6V0B, TMEM64, BAG3, SPCS1, POLE3, PABPC4, RPL5, HNRNPK, LXN, CKS2, UBE2T,
PFDN4, PHLDA2, ITM2B, EEF1B2, SMS, MRPL36, TMA7, ATP1B1, HSPA8, ANXA2P2, NQO1, NPTN, MRPL32, KRT80, FUT8, RPL21, KDELR2, GNG5, RUMY4, PPA1, SCCPDH, EIF4G2, ASAH1, LYPLA1, PLEKHF2,
CDH1, NAA20, KLHDC2, PTGES3, RAN, TMEM97, MAL2, C1QBP, CEBPB, PLEKHB2, ATP5MK, SELENOS, SUCO, SYPL1, JUP, FXYD3, RNF149, MRPL3, TOMM5, MREG, FTH1P5, ATP5F1E, CYP1B1, PPIL1, SMG1P5,
DCPH1, GINS1, ARL6IP1, SELENOF, TXNDC5, PERP, BCAS3, TMX1, MICU2, H2BC12, CNBP, TUBA1A, MORF4L1, MRPS21, CCNB1, ELOC, RPS9, HSPA1A, CREG1, RNF11, PKIB, DNAJB6, SULF2, MT1HL1, CNIH1,
CDIPT, MFSD1, MT-CO1, CD164, PCBP1, SMIM14, SKP1, NME1, CEACAM6, ABRACL, MIR21, PRDX4, DCAF6, YWHAG, RPL4, RHPN2, B2M, RPS26, DPM1, MAPRE1, GHITM, UBB, ACTL6A, MT-ND3, DERL1,
TMED2, SRSF11, GNG10, TMED7, SEMA3C, RPL9, NHERF1, SNHG29, LAMTOR1, MARCKSL1, ANXA7, RBX1, RPL39, SNHG8, LMNB1, LGALS3, NHP2, TMSB4X, RAD23B, RPLP0P6

Down-regulated or lower (305):
AARS1 ACTG1 ACTR2 ADAR AGR2 AHSA1 AKR7A2 ALCAM ALYREF AMIGO2 AMZ2 ANAPC11 ANP32A AP2S1 ARL6IP5 ARMCX6 ARPC1A ASPM ASS1 ATAD2 ATF4 ATP5F1B ATP5PB ATRX BAZ1A
BCAS2 BCLAF1 BEX3 BOD1 BPTF BRI3BP BRIP1 C14orf119 C2CD5 CA2 CALM1 CAV1 CBX1 CCT2 CCT6A CDC123 CDK1 CDK2AP1 CDK4 CDK7 CEBPZ CENPW CFL1 CHD1 CHD4
CHMP2A CLIC3 CLTC COMMD8 COPB1 COX6C COX7C CSDE1 CTBP2 CTSD CYB561 DDIT4 DDX1 DECR1 DEK DGUOK DHX36 DNAJB11 DNAJC2 DUS1L DUT EBPL ECHS1 EDF1 EED
EEF1A1 EEF1G EIF2S2 EIF3A EIF3E EIF3H EIF4A2 EIF4A3 EIF4H EMC4 EMP2 EPRS1 FBL FEN1 FTL FTSJ3 GAPDH GARS1 GET1 GFRA1 GGCT GLA GPI GPX4 GSTM3
GTF3C6 H1-2 H2AC19 H2AJ H2BC12L H3P6 HAT1 HAUS1 HLA-A HMGB1 HMGN3 HMMR HNRNPA1 HNRNPA2B1 HSP90AA1 HSP90AB1 HSP90B1 HSPB1 HSPH1 ID2 ID3 IDI1 IER3 IFITM2 ISCU
ISG15 KARS1 KMT2E KRT18 KRT19 KRT8 KTN1 LAMTOR4 LDOC1 LGALS1 LUC7L3 MAGED1 MALAT1 MAPK6 MCM2 MCM7 MGP MIF MIR1244-3 MPHOSPH10 MRPL1 MRPL16 MRPL22 MRPL47 MRPL53
MRPL58 MRPS24 MT-CO2 MT-ND2 MTIF2 MUC1 MYL12A MZT2A NACA NBN NBPF11 NBPF15 NBPF9 NCAPG2 NDUFA13 NDUFB1 NDUFB3 NDUFB9 NDUFS3 NDUFS5 NDUFS6 NELFCD NICOL1 NKRF NME1-NME2
NOP58 NPEPPS NPM1 NSA2 NUP107 NUTF2 OTUD6B-AS1 PABPN1 PARP1 PCP4 PDCD10 PDIA4 PEBP1 PIGY PIK3R1 PIM3 PLP2 POLR3K POP5 PPIA PPIB PPIG PPP1CA PPP4C PRKCI
PRPF40A PRPF6 PRPF8 PRR11 PSMB6 PSMD2 PSMG3 PTMA PUF60 RAB13 RAB1A RAD51C RAMP3 RASEF RBM25 RBM34 RHOBTB3 ROMO1 RPF2 RPL12 RPL13AP6 RPL24 RPL27 RPL32 RPL34
RPL35 RPL36A RPL41 RPL6 RPLP1 RPP21 RPS15 RPS16 RPS17 RPS19 RPS2 RPS20 RPS21 RPS24 RPS4X RPS6 RPS7 RPSA RSRC2 RTRAF SDHA SEC13 SEC31B SEC62 SELENOW
SEM1 SF3B1 SFN SFXN2 SHLD2 SLC25A3 SLC25A5 SLC27A6 SLC38A1 SLC39A6 SLIRP SMC3 SMC4 SMIM15 SNHG6 SNRPB SNRPD2 SNRPF SPG21 SRP14 SRP54 SRP9 SSB SUPT16H SYAP1
SYT1 SYTL2 TAX1BP1 TBCB TCEAL3 TCEAL4 THOC2 TMED8 TMEM263 TMSB10 TOP1 TOP2A TOPBP1 TPD52L1 TPR TPT1 TTC3 TUBG1 UBA52 UBL5 UQCRB UQCRH USP1 VBP1 WAC-AS1
YWHAB ZC3H15 ZCCHC9 ZCRB1 ZWINT

Set: transfection with siRNA targeting metastasis suppressor PEBP1 GSE53668 mcf7:263
Study: GSE53668
